Organism: Homo sapiens
Source: Enrichr library LINCS L1000 Chem Pert
Set type: genes differentially expressed after treatment with a drug or compound
Resource: https://clue.io/

Up-regulated or higher (133):
- ABCA5 (ATP binding cassette subfamily A member 5)
- ABCC3 (ATP binding cassette subfamily C member 3)
- ABHD4 (abhydrolase domain containing 4, N-acyl phospholipase B)
- ADIRF (adipogenesis regulatory factor)
- AMIGO2 (adhesion molecule with Ig like domain 2)
- ANKRA2 (ankyrin repeat family A member 2)
- ANO10 (anoctamin 10)
- ANXA4 (annexin A4)
- ARMCX1 (armadillo repeat containing X-linked 1)
- ASAH1 (N-acylsphingosine amidohydrolase 1)
- ATP9A (ATPase phospholipid transporting 9A)
- BHLHE41 (basic helix-loop-helix family member e41)
- BTG1 (BTG anti-proliferation factor 1)
- C6orf62 (chromosome 6 open reading frame 62)
- CAMK2N1 (calcium/calmodulin dependent protein kinase II inhibitor 1)
- CCN2 (cellular communication network factor 2)
- CCNG2 (cyclin G2)
- CD55 (CD55 molecule (Cromer blood group))
- CDK19 (cyclin dependent kinase 19)
- COLEC12 (collectin subfamily member 12)
- CRIM1 (cysteine rich transmembrane BMP regulator 1)
- CTSA (cathepsin A)
- CYFIP2 (cytoplasmic FMR1 interacting protein 2)
- DAB2 (DAB adaptor protein 2)
- DEFB1 (defensin beta 1)
- DEPP1 (DEPP autophagy regulator 1)
- DNAJC6 (DnaJ heat shock protein family (Hsp40) member C6)
- DST (dystonin)
- DUSP6 (dual specificity phosphatase 6)
- EDN1 (endothelin 1)
- EFNA1 (ephrin A1)
- EIF4A2 (eukaryotic translation initiation factor 4A2)
- ENO1 (enolase 1)
- ERBB2 (erb-b2 receptor tyrosine kinase 2)
- ERBB3 (erb-b2 receptor tyrosine kinase 3)
- F13A1 (coagulation factor XIII A chain)
- FAM50A (family with sequence similarity 50 member A)
- FAXDC2 (fatty acid hydroxylase domain containing 2)
- FOXO4 (forkhead box O4)
- GABARAPL1 (GABA type A receptor associated protein like 1)
- GALC (galactosylceramidase)
- GATA3 (GATA binding protein 3)
- GATAD1 (GATA zinc finger domain containing 1)
- GOLGA8A (golgin A8 family member A)
- GOLGA8B (golgin A8 family member B)
- GOLGA8H (golgin A8 family member H)
- GPR137B (G protein-coupled receptor 137B)
- GRB7 (growth factor receptor bound protein 7)
- GSDMB (gasdermin B)
- GSN (gelsolin)
- GULP1 (GULP PTB domain containing engulfment adaptor 1)
- H2AC25 (H2A clustered histone 25)
- HBP1 (HMG-box transcription factor 1)
- HLA-E (major histocompatibility complex, class I, E)
- HLA-G (major histocompatibility complex, class I, G)
- HNMT (histamine N-methyltransferase)
- IARS2 (isoleucyl-tRNA synthetase 2, mitochondrial)
- IDS (iduronate 2-sulfatase)
- IFI6 (interferon alpha inducible protein 6)
- IGBP1 (immunoglobulin binding protein 1)
- IRS2 (insulin receptor substrate 2)
- ISG20 (interferon stimulated exonuclease gene 20)
- ITGB4 (integrin subunit beta 4)
- KDM3A (lysine demethylase 3A)
- KLF6 (KLF transcription factor 6)
- KRT18 (keratin 18)
- KRT7 (keratin 7)
- LAMP1 (lysosome associated membrane protein 1)
- LEPROT (leptin receptor overlapping transcript)
- LETMD1 (LETM1 domain containing 1)
- LGALS3 (galectin 3)
- LRP10 (LDL receptor related protein 10)
- LXN (latexin)
- LY75 (lymphocyte antigen 75)
- MAF (MAF bZIP transcription factor)
- MAFF (MAF bZIP transcription factor F)
- MAP1LC3B (microtubule associated protein 1 light chain 3 beta)
- MCOLN1 (mucolipin TRP cation channel 1)
- MET (MET proto-oncogene, receptor tyrosine kinase)
- MFAP5 (microfibril associated protein 5)
- MGLL (monoglyceride lipase)
- MSLN (mesothelin)
- MTMR11 (myotubularin related protein 11)
- MVP (major vault protein)
- MXI1 (MAX interactor 1, dimerization protein)
- N4BP2L2 (NEDD4 binding protein 2 like 2)
- NOP53 (NOP53 ribosome biogenesis factor)
- NT5E (5'-nucleotidase ecto)
- OFD1 (OFD1 centriole and centriolar satellite protein)
- ORAI3 (ORAI calcium release-activated calcium modulator 3)
- P2RX4 (purinergic receptor P2X 4)
- PHYH (phytanoyl-CoA 2-hydroxylase)
- PIK3IP1 (phosphoinositide-3-kinase interacting protein 1)
- PLK2 (polo like kinase 2)
- PLPPR4 (phospholipid phosphatase related 4)
- PLSCR4 (phospholipid scramblase 4)
- POLD4 (DNA polymerase delta 4, accessory subunit)
- POLR1D (RNA polymerase I and III subunit D)
- PROM1 (prominin 1)
- PSMB8 (proteasome 20S subunit beta 8)
- PTPRF (protein tyrosine phosphatase receptor type F)
- RAP1GAP (RAP1 GTPase activating protein)
- RARRES1 (retinoic acid receptor responder 1)
- RNASET2 (ribonuclease T2)
- RND3 (Rho family GTPase 3)
- RPL39L (ribosomal protein L39 like)
- RSRP1 (arginine and serine rich protein 1)
- SAT1 (spermidine/spermine N1-acetyltransferase 1)
- SEL1L3 (SEL1L family member 3)
- SEMA3C (semaphorin 3C)
- SKIC3 (SKI3 subunit of superkiller complex)
- SLC1A1 (solute carrier family 1 member 1)
- SLC25A6 (solute carrier family 25 member 6)
- SLC38A2 (solute carrier family 38 member 2)
- SLC44A4 (solute carrier family 44 member 4)
- SLC5A3 (solute carrier family 5 member 3)
- SLC6A8 (solute carrier family 6 member 8)
- SMAD3 (SMAD family member 3)
- SPOCK1 (SPARC (osteonectin), cwcv and kazal like domains proteoglycan 1)
- ST6GAL1 (ST6 beta-galactoside alpha-2,6-sialyltransferase 1)
- ST6GALNAC2 (ST6 N-acetylgalactosaminide alpha-2,6-sialyltransferase 2)
- STOM (stomatin)
- STXBP1 (syntaxin binding protein 1)
- TMC5 (transmembrane channel like 5)
- TMPRSS3 (transmembrane serine protease 3)
- TPP1 (tripeptidyl peptidase 1)
- TRIM2 (tripartite motif containing 2)
- TSPAN31 (tetraspanin 31)
- TXNIP (thioredoxin interacting protein)
- VAT1 (vesicle amine transport 1)
- VDAC1 (voltage dependent anion channel 1)
- VPS13C (vacuolar protein sorting 13 homolog C)
- WDR45 (WD repeat domain 45)

Down-regulated or lower (118):
- ANP32E (acidic nuclear phosphoprotein 32 family member E)
- AQP3 (aquaporin 3 (Gill blood group))
- ASF1B (anti-silencing function 1B histone chaperone)
- ATAD2 (ATPase family AAA domain containing 2)
- AURKA (aurora kinase A)
- AURKB (aurora kinase B)
- BARD1 (BRCA1 associated RING domain 1)
- BIRC5 (baculoviral IAP repeat containing 5)
- BOP1 (BOP1 ribosomal biogenesis factor)
- CCNA2 (cyclin A2)
- CCNB2 (cyclin B2)
- CCNF (cyclin F)
- CDC20 (cell division cycle 20)
- CDC25A (cell division cycle 25A)
- CDC42 (cell division cycle 42)
- CDC45 (cell division cycle 45)
- CDC6 (cell division cycle 6)
- CDK1 (cyclin dependent kinase 1)
- CDKN3 (cyclin dependent kinase inhibitor 3)
- CENPA (centromere protein A)
- CENPN (centromere protein N)
- CENPU (centromere protein U)
- CEP55 (centrosomal protein 55)
- CHEK1 (checkpoint kinase 1)
- CHEK2 (checkpoint kinase 2)
- CKS1B (CDC28 protein kinase regulatory subunit 1B)
- CKS2 (CDC28 protein kinase regulatory subunit 2)
- CSRP2 (cysteine and glycine rich protein 2)
- CSTA (cystatin A)
- DBF4 (DBF4-CDC7 kinase regulatory subunit)
- DLGAP5 (DLG associated protein 5)
- DNAJA1 (DnaJ heat shock protein family (Hsp40) member A1)
- DTL (denticleless E3 ubiquitin protein ligase adapter)
- EZH2 (enhancer of zeste 2 polycomb repressive complex 2 subunit)
- FABP5 (fatty acid binding protein 5)
- FABP7 (fatty acid binding protein 7)
- FEN1 (flap structure-specific endonuclease 1)
- GINS1 (GINS complex subunit 1)
- GINS2 (GINS complex subunit 2)
- GINS3 (GINS complex subunit 3)
- GRWD1 (glutamate rich WD repeat containing 1)
- H2AX (H2A.X variant histone)
- HMGB2 (high mobility group box 2)
- HMGN3 (high mobility group nucleosomal binding domain 3)
- HPRT1 (hypoxanthine phosphoribosyltransferase 1)
- HSPA14 (heat shock protein family A (Hsp70) member 14)
- IGL (immunoglobulin lambda locus)
- ITM2A (integral membrane protein 2A)
- KIF11 (kinesin family member 11)
- KIF15 (kinesin family member 15)
- KIF18B (kinesin family member 18B)
- KIF4A (kinesin family member 4A)
- KRT13 (keratin 13)
- LMNB1 (lamin B1)
- LMNB2 (lamin B2)
- LSM3 (LSM3 homolog, U6 small nuclear RNA and mRNA degradation associated)
- LTF (lactotransferrin)
- MAD2L1 (mitotic arrest deficient 2 like 1)
- MCM10 (minichromosome maintenance 10 replication initiation factor)
- MCM2 (minichromosome maintenance complex component 2)
- MCM3 (minichromosome maintenance complex component 3)
- MCM4 (minichromosome maintenance complex component 4)
- MCM5 (minichromosome maintenance complex component 5)
- MCM6 (minichromosome maintenance complex component 6)
- MELK (maternal embryonic leucine zipper kinase)
- MYBL2 (MYB proto-oncogene like 2)
- MYCBP (MYC binding protein)
- NCAPG (non-SMC condensin I complex subunit G)
- NEIL3 (nei like DNA glycosylase 3)
- NOLC1 (nucleolar and coiled-body phosphoprotein 1)
- NUP93 (nucleoporin 93)
- NUP98 (nucleoporin 98 and 96 precursor)
- NUSAP1 (nucleolar and spindle associated protein 1)
- NXT1 (nuclear transport factor 2 like export factor 1)
- ODC1 (ornithine decarboxylase 1)
- PAICS (phosphoribosylaminoimidazole carboxylase and phosphoribosylaminoimidazolesuccinocarboxamide synthase)
- PARP2 (poly(ADP-ribose) polymerase 2)
- PBK (PDZ binding kinase)
- PLK1 (polo like kinase 1)
- POLA2 (DNA polymerase alpha 2, accessory subunit)
- POLE2 (DNA polymerase epsilon 2, accessory subunit)
- POLR2I (RNA polymerase II subunit I)
- PPAT (phosphoribosyl pyrophosphate amidotransferase)
- PRC1 (protein regulator of cytokinesis 1)
- PRPS1 (phosphoribosyl pyrophosphate synthetase 1)
- PTTG1 (PTTG1 regulator of sister chromatid separation, securin)
- PUF60 (poly(U) binding splicing factor 60)
- RAD51 (RAD51 recombinase)
- RFC3 (replication factor C subunit 3)
- RFC4 (replication factor C subunit 4)
- RFC5 (replication factor C subunit 5)
- RPA3 (replication protein A3)
- RRM1 (ribonucleotide reductase catalytic subunit M1)
- RRM2 (ribonucleotide reductase regulatory subunit M2)
- SHCBP1 (SHC binding and spindle associated 1)
- SKP2 (S-phase kinase associated protein 2)
- SMC4 (structural maintenance of chromosomes 4)
- SNRPD1 (small nuclear ribonucleoprotein D1 polypeptide)
- SNRPD3 (small nuclear ribonucleoprotein D3 polypeptide)
- SORD (sorbitol dehydrogenase)
- SPINK5 (serine peptidase inhibitor Kazal type 5)
- SPRR1A (small proline rich protein 1A)
- STEAP1 (STEAP family member 1)
- SUB1 (SUB1 regulator of transcription)
- SUV39H1 (SUV39H1 histone lysine methyltransferase)
- TIAM1 (TIAM Rac1 associated GEF 1)
- TIPIN (TIMELESS interacting protein)
- TMPO (thymopoietin)
- TNFAIP6 (TNF alpha induced protein 6)
- TOP2A (DNA topoisomerase II alpha)
- TPX2 (TPX2 microtubule nucleation factor)
- TRIP13 (thyroid hormone receptor interactor 13)
- TTK (TTK protein kinase)
- TUBG1 (tubulin gamma 1)
- UBE2C (ubiquitin conjugating enzyme E2 C)
- VRK1 (VRK serine/threonine kinase 1)
- YKT6 (YKT6 vesicular SNARE protein)
- ZWINT (ZW10 interacting kinetochore protein)

Set: LJP005 HT29 24H-NVP-BEZ235-10
